# minoxidil

Organism: Homo sapiens
Source: DSigDB
Evidence: expression signature from Connectivity Map microarrays

Down in MCF7 cells (1):
- RRP12 (ribosomal RNA processing 12 homolog)

Down in PC3 cells (255):
PMCH, ZNF696, SPAG16, CDH1, RNFT1, CCNE2, ZNF264, MAT2A, MEF2A, HS2ST1, MARCHF3, RFX5, VPS37A, LARP4B, PSAT1, ATP2C1, PPFIA1, OSBPL11, MCM9, SPEN, TBC1D3P1-DHX40P1, PTBP3, IL6ST, MTO1, CAPN7,
FNIP1, ELOVL6, PLEKHA5, PTPMT1, TMSB15B, PKNOX1, DPYSL3, ATXN1, TMSB15A, ACKR3, CAAP1, ZEB1, BTN3A3, MACROH2A1, NCBP3, ZNF112, PCIF1, DHX29, FOXC1, ERAP1, DMAC2L, HSPA4, C10orf88, TTC28, SSX2IP,
KDM5B, COPA, EDEM3, KLHDC10, RC3H2, PICALM, EIF5B, SH3GL3, ZNF804A, SIDT2, INTS7, IRS1, ENSA, ZC3H14, TMEM168, ZNF432, GRSF1, ELF1, ID2B, GABBR2, PRPF31, DNAAF4-CCPG1, PPM1B, BLVRA, DNPH1,
MBD5, MTCL2, SPHAR, CTDSP2, LIMK2, ZBTB24, FANCF, LZTFL1, ENPP4, IL33R, TRAF6, SAXO6, DLX2, CEP350, PER2, EOGT, UTP25, PAPOLG, ITPR2, PTBP2, WIPI1, P2RX5, GOSR2, ANKRD12, MED6,
USP46, CXCL5, SMAD2, LRRC49, ETV1, DNAJC12, YAP1, AGMAT, CUL3, WRN, TMEM208, NUCKS1, ZNF184, ID2, TAF9B, CINP, PCGF2, SLK, RNASEH2B, KBTBD4, ALMS1, CLCN3, ELF2, UBE2B, CAMSAP1,
API5, PYROXD1, PEX13, SNX24, TWF1, CDKN1B, KCNAB1, PRRG1, VDAC3, UFL1, DBT, ANOS1, N4BP2L2, PKP4, ATXN7L3B, MIA3, RNGTT, PDK3, DNAJC8, VCAN, ETNK1, SCAMP1, HSPBAP1, G3BP2, NEK2,
SFSWAP, HDGFL3, NUDT4, RGL1, NIPBL, CCNT1, TGOLN2, ATP13A3, ERG28, KAT2B, TNKS, THAP10, HMGCR, TBC1D22A, SMU1, SYNM, INTS6, SLTM, WT1, CXADR, CREBZF, CEP76, KCTD12, NPAT, ZNF45,
CRCP, EXPH5, FZD5, FAM13B, DNA2, CHST15, UTP14C, DIPK1A, UTP18, EML4, MAGEA3, ALG13, SDHC, PDE1C, DICER1, NCOA2, RCHY1, CCDC6, RETSAT, PRRC2C, UBE3B, MALT1, TUFT1, SAP18, ANAPC5,
BMP2K, MYB, CCPG1, TMEM186, TFPI, PTER, RAB4A, NASP, RAPGEF6, RPL28, NEDD9, SLC35D1, SEC22A, RAB2A, PDCD4, TRRAP, SGPP1, ADAMTSL3, TCF4, ADPRM, SATB2, RESF1, CSNK1G3, DCAF17, MED1,
LIN7C, ATXN3, ABCC5, ZNF200, SMARCA2, AKAP1, NMT2, DHRS2, BTN3A2, MIR4680, RBM12, TACC2, CASP8AP2, ARMC8, INSIG1, NFIB, UBXN8, SCG5, AGO3, SRD5A1, PDCD6, BICD2, CCDC68, MTMR9, PTGER4,
BICD1, CEP63, TOGARAM1, ABRAXAS2, FGF2

Up in PC3 cells (371):
AAK1, ABAT, ABCB1, ABCB4, ABCC6, ABO, ADAMTS8, ADCY8, ADGB, ADRA1D, AFDN, AFF1, AIM2, AKAP5, ALDH6A1, ALDOAP2, ALDOB, ANK2, ANKRD53, AOC1, APOD, ARHGDIA, ARHGEF10, ARHGEF26, ASAH1,
ATP11A, ATRNL1, ATXN3L, AURKAP1, AZGP1, BAZ1B, BIN2, BMP7, BMP8A, BORCS8, BORCS8-MEF2B, BRAP, BTF3P11, BTN3A3, CALR, CASP1, CASP5, CAVIN3, CC2D1A, CCDC198, CCL2, CCL5, CD1D, CD6, CDH6,
CDHR5, CEACAM1, CEACAM21, CEACAM7, CHI3L1, CIRSR, CLCA4, CLCN1, CMC4, CNOT3, COL4A3, CPN2, CSHL1, CWH43, CX3CR1, CXCL13, CYP2A7P1, CYP4F2, CYP4F3, CYSLTR1, DDC, DKKL1, DLC1, DLGAP1, DLX4,
DLX6, DMP1, DNAH6, DNAJB12, DNAJB5, DOCK10, DOCK2, DSPP, EDA, EEA1, EEF1A2, EFCC1, EGFL8, EIF3F, EMILIN2, EMX1, EPB41, EPB41L4A, ERG28, ESR1, F2RL2, F7, FABP7, FAM149A, FBXW10B,
FCER2, FEZF2, FGF8, FGFR2, FLT3LG, FRMD4B, FYB1, GABRA5, GLULP4, GNRH1, GOLGA8A, GP1BB, GP2, GRM4, GRM8, GTPBP1, HAB1, HAMP, HCRTR2, HDLBP, HMGB1P17, HMGB3P30, HNRNPUL1, HOXB8, HOXD10,
IFIH1, IFNA6, IFT140, IGHG1, IGHG2, IGHM, IGHV4-31, IGHV5-78, IKZF1, IL12B, IL1RN, IL2, IL3, IL5, INS, IRAK3, JUP, KCND3, KCNJ13, KCNQ1OT1, KIF1A, KIR2DS3, KLF1, KLF9, KMT2D,
KRT14, KRT17, KRT8P17, KYNU, LAMB4, LILRB2, LILRB4, LMF1, LOC100505498, LOC100507630, LOC100996724, LOC100996761, LOC101060181, LOC202181, LOC57399, LOC653513, LPAL2, LRTM1, LSS, LY9, LYVE1, LYZ, LZTS1, MAB21L2, MAGI2,
MAP1A, MDM2, MEF2B, MELTF, MEP1B, MIR622, MLLT10P1, MMP16, MNDA, MOG, MORC1, MRE11, MRPS11P1, MSMB, MTCP1, MTMR3, MTMR7, MUC5AC, MUC5B, MUSK, MYH1, MYH3, MYH4, MYH8, MYL9,
MYT1L, NAG18, NF2, NHERF2, NKX2-1, NMUR1, NPAS1, NPVF, NRG1, NRP2, NRXN1, NTM, OLIG2, OMD, OPRPN, ORM1, ORM2, OTOF, PA2G4P2, PADI4, PARP8, PAX8, PBOV1, PBRM1, PCDH7,
PCDHB17P, PCP4, PDAP1, PDE12, PDE3B, PDE4D, PDE4DIP, PDE6C, PDLIM5, PDX1, PHF2, PHF3, PKD2L2, PKM, PLCB1, PLK4, PLXDC1, PMP2, POLH, POU3F3, POU6F2, PPDPF, PPP1R3A, PPT2, PPT2-EGFL8,
PRB1, PRB3, PRB4, PRDM2, PRMT2, PSD4, PTEN, PTGDR, PTGER3, PTPRB, PTPRJ, RAB27B, RAB3GAP2, RAB5C, RARB, RASA3, RASAL2, RASGRP2, RBBP4P4, RBPMS, RERE, RGS1, RNASE1, RPGR, RPL37A,
RPS10, RPS3A, RTN2, S100A7, SAGE1, SAMD9, SCAND2P, SCG3, SEMA6A, SEMG2, SEPT5-GP1BB, SEPTIN5, SERINC2, SF3A1, SH2D1A, SIGLEC8, SIRPG, SIX3, SLC11A1, SLC22A8, SLC35E3, SLC4A7, SLC6A1, SLC7A8, SMOX,
SMR3A, SMR3B, SNED1, SNORD73A, SOX5P1, SP100, SPAG8, SPANXB1, SPATA31A1, SPATA31A3, SPATA31A5, SPATA31A6, SPATA31A7, SPON1, SPRR1A, SPRR2B, SPTLC3, SSBP3, SSX1, SULF1, SULT1C2, SUPT20H, SVEP1, SZT2, TACR1,
TEF, TEKT2, TF, TFAP2A, TFAP2B, TIGD6, TIMM17A, TIMM8A, TJP3, TLN1, TNFRSF9, TNNT3, TNP1, TNP2, TRDV3, TRIM29, TRO, TSBP1, TSKS, TSPY1, TSPY10, TSPY3, TSPY4, TSPY8, TSSK2,
UGT1A8, UGT1A9, UGT2B17, UTP14A, VNN1, VPS45, XCL1, XYLB, YME1L1, ZBTB7A, ZC3H15, ZC3H7B, ZNF155, ZNF257, ZNF334, ZNF407, ZNF44, ZNF440, ZNF484, ZNF550, ZNF81
